Gene set: BA-19-VU85_0.01uM
Species: Homo sapiens
Database: Harmonizome dataset NIBR DRUG-seq U2OS MoA Box Gene Expression Profiles
Description: Dose=0.01uM, Irbesartan, Angiotensin AT1 Antagonists targeting AGTR1 (Novartis, 3749)
Link: https://pubchem.ncbi.nlm.nih.gov/compound/3749
Set type: drug perturbation
Association: gene-drug perturbation associations by differential expression of gene following drug perturbation
Measurement: gene expression by RNA-seq

Increased expression (16):
- PPDPF (pancreatic progenitor cell differentiation and proliferation factor)
- RPL32 (ribosomal protein L32)
- PXDN (peroxidasin)
- TIMM8B (translocase of inner mitochondrial membrane 8 homolog B)
- SH2D4B (SH2 domain containing 4B)
- CMTM6 (CKLF like MARVEL transmembrane domain containing 6)
- SPCS1 (signal peptidase complex subunit 1)
- SF3B6 (splicing factor 3b subunit 6)
- ZNF440 (zinc finger protein 440)
- SNRPD2 (small nuclear ribonucleoprotein D2 polypeptide)
- MMRN2 (multimerin 2)
- LAS1L (LAS1 like ribosome biogenesis factor)
- RHOJ (ras homolog family member J)
- PSMB7 (proteasome 20S subunit beta 7)
- RYR2 (ryanodine receptor 2)
- PGGT1B (protein geranylgeranyltransferase type I subunit beta)

Decreased expression (496):
ARFIP2, PDAP1, MAD2L2, TAX1BP3, KIF18B, TMEM53, CCDC137, JPT1, SLC66A2, CREB3L4, MRPL54, REX1BD, MRPS5, GPS2, RPS6KB2, TSTD1, SMIM29, CNNM3, PGAM4, HMBS, DCTN5, TBL3, SLC2A8, UQCC3, BIRC5,
PHB2, NELFA, COPZ2, VGLL4, AGPAT1, CADM4, CAPN5, CDPF1, PITPNM1, MCAT, THG1L, MAP4K4, ELAVL1, UBTD1, ARFGAP2, DPCD, LASP1, CAPZB, C15orf40, CCDC167, ISOC2, ALKBH7, STIP1, NRBP1, C1orf53,
CIB1, COMTD1, IFI30, TMEM141, SDHAF1, SNAPC2, ACYP2, MYL9, PPY, FOSL2, MEN1, PIGT, TGFB1, PIP4P1, CCDC85B, METTL1, TRAF4, PKIG, LPCAT3, B9D1, DAPK3, MRPS34, BAK1, NAT14, GPX4,
ERH, PLOD1, INO80E, CIB2, JDP2, IST1, POLD2, CDK11B, RPS9, FAM234A, TMED9, FAU, TMEM98, PLEC, SEPHS2, NDUFB8, MECR, DPM2, FAM174C, PRKRIP1, WDR77, PMVK, SLC35B2, SRRM5, PARVB,
GNL1, ETV4, POMT1, PDPN, VPS51, NPM3, TSPO, MARCKSL1, GDI2, LIMS2, PLAUR, EMC6, FANCC, TMEM214, MAP1LC3B, A1BG, GABARAP, VDAC2, COX5B, DTYMK, SHMT2, POLD4, HINT2, RPS6KA4, SLC6A4,
COX6A1, RPL15, ZDHHC24, ATG13, DTD1, OAZ1, TOMM70, RNASEH2A, RAB11FIP3, CCDC142, TPGS1, PRPF8, NELFB, SURF4, NCOR1, GALE, SPNS1, PPP2R5B, PLRG1, CCDC43, CXXC1, QPRT, YBX1, MLF2, RAB40C,
METRN, SLC25A11, YDJC, SRSF9, LSM4, LARP6, SHC2, PRADC1, MUL1, NDUFB2, AP1S1, LAMTOR1, NDUFB9, PITRM1, PCYOX1, PCBP2, POLR2C, LYSMD4, AGTRAP, NDUFA7, RPSA, TMED1, IMPDH1, ASS1, SLC2A4RG,
COX8A, KCNJ3, RNASEH2C, TOLLIP, GPR176, MTA2, BAZ1B, LDHA, TXNRD2, NAXE, PARD6G, PIGH, CENPS-CORT, CDC25C, POLE4, PRAF2, SLC35A4, CHCHD1, ZNF511, DIAPH1, ERG28, GPX1, EMP3, ATP5MC3, DDX39B,
MIEN1, ARAF, RIPK1, RAB3IL1, NPDC1, ADGRB2, INPP5K, TUBB6, NUDT14, TMEM11, MZT2A, GLYCTK, SLC27A4, ETHE1, ARMC6, DHRS2, AP2M1, NACC2, ID1, DGKZ, MMADHC, COMMD4, TAGLN, UNC119B, CHST3,
ZMAT5, NDUFB11, MRPL13, CUTA, SSR2, ENO3, ANKRD13D, TUSC1, MICOS13, MAGEA4, MFSD2B, CCNO, RBCK1, ORMDL3, DECR2, NR2C2AP, CHD6, STARD3, PSMB6, DGAT1, HIF1AN, SPANXA1, PRXL2C, UBAC1, TMEM106C,
HAX1, RAB34, ZNHIT1, UPK3BL1, MZT2B, KLHDC8B, CCNY, DDX39A, SCRN2, CERCAM, C19orf81, VPS26B, C19orf53, HIGD2A, MGAT5B, URM1, RPN2, GUK1, LINC02762, RPS3, CCNF, MRPL30, RPL8, CENPP, NDUFA11,
HLA-A, NDUFS6, RPS19, ATG12, MSRB3, TXNL4A, SIGIRR, EIF4EBP1, DNLZ, TNFRSF1A, CAMK2G, UBE2M, CYB561D2, EFNA4, ARAP3, CYSTM1, HSD11B1L, RPL13A, CSNK2B, HNRNPAB, SELENOM, SCRIB, HDAC6, SAFB2, APTX,
PSMA7, SELENOO, LRRN1, MRPL23, NEDD8, SMAD5, INTS11, TYK2, PYCR3, NME1-NME2, SERGEF, DENND5B, HSPA1A, CIAO2A, EEF2, ZNF581, EFNB1, ACTR3, RPS10, FIBCD1, DENR, POLR3D, NDUFAF8, SFTPA2, CHCHD2,
RPS5, PLPP4, RPS6, RPL10L, MUC12, SLC25A21, UQCRC1, SSR4, NHP2, L3MBTL2, MED10, MCM5, CORO7-PAM16, ADIRF, PNKP, RPL18A, CDK5, HEBP2, SMARCD2, CTU1, MAPKAPK2, SMIM7, SHARPIN, NR1D1, PPP1R14B,
PRDX2, RPLP1, PDGFC, ZNF688, KAT5, KCNH8, QSOX1, FKBP4, DIPK1B, EFEMP2, ESS2, SHKBP1, RRAS, KLC4, MSRB1, STK25, NME4, CHLSN, RPS7, DIMT1, SUDS3, RARA, TUBB4B, THOC5, YIF1B,
TPI1, UPP1, BCKDHA, POLR2J, NAA10, LAMTOR4, GTPBP1, JTB, BCAS4, DNPH1, ADA, RPL21, BICD1, MXD3, CRYZL1, SHROOM1, HCFC1R1, ANAPC11, CORT, GPNMB, TUB, HOXC10, ARPC4-TTLL3, SDSL, SHANK3,
NENF, FAM89B, GPS1, ALDH16A1, MEA1, CHCHD6, ZNF687, LAGE3, ZFPL1, ITCH, DUS1L, URGCP-MRPS24, SERF2, WRAP53, PTRHD1, RPL19, HMGA1, SLC25A1, HTR1D, STX10, PEX16, TMUB1, RRP7A, TMEM147, FIBP,
P2RX4, PNPO, TGFBI, SF3B5, ERI3, TRIR, PSMB9, DSTYK, MRPL43, MEPCE, ZNF593, SMDT1, CCDC97, DONSON, MTFP1, NPLOC4, KLF16, MTURN, SEC22A, ATF4, UBB, ANAPC15, TMEM9, ALYREF, CLIC1,
TFE3, NT5C, BRK1, SNX17, EDF1, KLHDC10, ALAS1, LRPAP1, SELENOW, RALY, OXCT1, FES, CISD3, PRDX5, MAGEB2, COQ4, DHRS11, GFER, MRPS9, USP36, NINL, RRP12, FTL, ABHD14B, ADAT1,
DHX57, NCAPH2, LIMK2, POTEF, SPRYD3, BORCS6, TBC1D22A, SRPX, SSRP1, ATP5MF, CACNA1A, OGFR, PLA2G15, PITX1, ZNF358, CAPN1, CCNI, DNAJA1, GSDMD, NADK2, FAM177A1
